Organism: Homo sapiens
Source: Harmonizome dataset CM4AI KOLF21J CRISPRi Gene Perturbation Atlas
Set type: gene perturbation
Association: gene-gene perturbation associations by differential expression of gene A following perturbation of gene B
Measurement: gene expression by RNA-seq

Increased expression (235):
RHOJ, CTSS, FAM43B, PRSS33, SFTPD, ADGB, DEFB134, AKAP14, FAM90A1, BMP3, AWAT1, MS4A13, PAX7, ADGRF1, PSORS1C1, VWA7, KCNN4, WNT3A, BDKRB1, PODN, ABCC9, ZFP92, SMIM41, TMEM272, DNAH12,
PDE6A, TSNAXIP1, LGSN, S100A1, TRIM17, PERM1, CSMD1, NPSR1, MAGEA6, GJB5, BSND, CD1C, RRAD, CYP2E1, GRXCR1, SKOR2, KCNJ9, DMRTC1B, ACVRL1, PNOC, B3GNT5, CST4, SP9, ACY3, RTP3,
SLC22A9, EDDM3A, MS4A15, C9orf152, ASB17, DIRAS2, C19orf67, LDHC, TAL2, SLC39A4, SPRR1B, ABCG5, GAD2, WASL-DT, IQCF1, TTR, LY6K, ZNF705D, CLEC6A, SYT15, SMIM32, GPR83, PABPC1L2A, TMPRSS6, PLCZ1,
OTOR, C17orf113, RHEX, CLEC20A, ARMH2, H2BW1, GNGT2, GBP6, RCVRN, DUSP8, PTH, CCR4, CCDC17, LTBP2, CATSPERH, OR2A2, OR2T8, NRN1, CFHR5, GJA9, XPNPEP2, ANXA13, CACNA1S, TACSTD2, CDK5R2,
MYOG, OR2L2, KLRF2, MIP, F8A2, IL6, ZNF575, C1orf162, SELPLG, DACT3, GOLGA6B, CPA3, DRD5, IL40, IL1B, CER1, SLC22A24, UTS2R, SLC32A1, CAMK2B, EMX2, FNDC1, MYF6, SHOX2, MRLN,
PIK3IP1, HHATL, CYSLTR1, KLF2, IL9R, FGR, PTHLH, KCNA2, WNT6, AGXT, LRRN4, SFTA2, ZNF835, FOXS1, GSDMA, OPTC, ZNF383, HMGB4, GFRAL, PRH2, OTOP2, IBSP, IDI2, PSG8, RGS4,
QRFP, CHST5, RPA4, PCDHGB2, ALOX5AP, PRRX1, POPDC2, SLN, DAND5, POTEI, DNAH8, TMEM215, POTEF, ZPLD1, ITPKA, OR6B1, ABRA, PATE2, FZD1, ERAP2, SOST, KRT17, TBC1D28, CD3D, OR6J1,
PIN4, PCDHGA8, GPR20, ZNF577, PHLPP1, BLOC1S5, F2RL1, ZFTA, VCL, NUDT16L1, TFCP2L1, ZDHHC13, HAT1, LINC02983, U2AF1, UQCRHL, ZNF687, NARS2, BCHE, AQP6, DPM1, CCT3, EVL, CCDC152, TLR7,
TARBP2, KISS1, LCP2, KCNIP4, TADA2B, GPR78, PLVAP, ABCB1, ARHGAP22, ERCC4, DMAC1, TRMT11, KIAA1549, MICOS13, HIF1AN, PTPRA, CTNNA2, EWSR1, LGI2, NOTCH1, GFPT2, RUMY4, EDA2R, NETO1, ATP2C2,
BRWD1, GLYATL1, WDR91, TDRKH, SUPT7L, DHRS12, PRX, MSRB3, WFDC2, SLC39A13

Decreased expression (95):
- CCDC159 (coiled-coil domain containing 159)
- GCKR (glucokinase regulator)
- SGTA (small glutamine rich tetratricopeptide repeat co-chaperone alpha)
- ZC3H7A (zinc finger CCCH-type containing 7A)
- SHCBP1L (SHC binding and spindle associated 1 like)
- MST1R (macrophage stimulating 1 receptor)
- RTN4RL1 (reticulon 4 receptor like 1)
- LAMP3 (lysosome associated membrane protein 3)
- FBLL1 (fibrillarin like rRNA 2'-O-methyltransferase 1)
- ASB12 (ankyrin repeat and SOCS box containing 12)
- TMEM100 (transmembrane protein 100)
- IGSF22 (immunoglobulin superfamily member 22)
- AGA-DT (AGA divergent transcript)
- ZNF25 (zinc finger protein 25)
- CALCA (calcitonin related polypeptide alpha)
- SRSF4 (serine and arginine rich splicing factor 4)
- CABP4 (calcium binding protein 4)
- SH2D7 (SH2 domain containing 7)
- DUSP15 (dual specificity phosphatase 15)
- CABCOCO1 (ciliary associated calcium binding coiled-coil 1)
- GP1BB (glycoprotein Ib platelet subunit beta)
- GABRR1 (gamma-aminobutyric acid type A receptor subunit rho1)
- WFDC8 (WAP four-disulfide core domain 8)
- CAMK2A (calcium/calmodulin dependent protein kinase II alpha)
- PTGR1 (prostaglandin reductase 1)
- ANKS4B (ankyrin repeat and sterile alpha motif domain containing 4B)
- SPATA9 (spermatogenesis associated 9)
- SEL1L2 (SEL1L2 adaptor subunit of SYVN1 ubiquitin ligase)
- HCK (HCK proto-oncogene, Src family tyrosine kinase)
- STAB2 (stabilin 2)
- FAM209B (family with sequence similarity 209 member B)
- PCDH17 (protocadherin 17)
- ITPA (inosine triphosphatase)
- LOC122455342 (testis-specific serine/proline-rich protein)
- NUCB1 (nucleobindin 1)
- C22orf23 (chromosome 22 open reading frame 23)
- STAC2 (SH3 and cysteine rich domain 2)
- EML1 (EMAP like 1)
- SSUH2 (ssu-2 homolog)
- SKIC2 (SKI2 subunit of superkiller complex)
- TAF1D (TATA-box binding protein associated factor, RNA polymerase I subunit D)
- PRODH (proline dehydrogenase 1)
- NPY (neuropeptide Y)
- ZNF641 (zinc finger protein 641)
- NFKBIL1 (NFKB inhibitor like 1)
- BIRC6 (baculoviral IAP repeat containing 6)
- IQGAP1 (IQ motif containing GTPase activating protein 1)
- HRAS (HRas proto-oncogene, GTPase)
- AGBL1 (AGBL carboxypeptidase 1)
- ZCCHC18 (zinc finger CCHC-type containing 18)
- MOGAT3 (monoacylglycerol O-acyltransferase 3)
- SPAG9 (sperm associated antigen 9)
- MAP3K2 (mitogen-activated protein kinase kinase kinase 2)
- ACSBG2 (acyl-CoA synthetase bubblegum family member 2)
- LECT2 (leukocyte cell derived chemotaxin 2)
- BCL2L12 (BCL2 like 12)
- PTK2B (protein tyrosine kinase 2 beta)
- OTULINL (OTU deubiquitinase with linear linkage specificity like)
- XDH (xanthine dehydrogenase)
- BST1 (bone marrow stromal cell antigen 1)
- HCST (hematopoietic cell signal transducer)
- NPM2 (nucleophosmin/nucleoplasmin 2)
- NPIPA5 (nuclear pore complex interacting protein family member A5)
- ADGRF3 (adhesion G protein-coupled receptor F3)
- CSMD3 (CUB and Sushi multiple domains 3)
- WASL (WASP like actin nucleation promoting factor)
- ZNF628 (zinc finger protein 628)
- PMEL (premelanosome protein)
- RPRML (reprimo like)
- ST8SIA1 (ST8 alpha-N-acetyl-neuraminide alpha-2,8-sialyltransferase 1)
- AIG1 (androgen induced 1)
- CDAN1 (codanin 1)
- KIF16B (kinesin family member 16B)
- CELA2B (chymotrypsin like elastase 2B)
- SSR2 (signal sequence receptor subunit 2)
- ARHGEF17 (Rho guanine nucleotide exchange factor 17)
- ZNF500 (zinc finger protein 500)
- MED18 (mediator complex subunit 18)
- KIFBP (kinesin family binding protein)
- ARFGEF2 (ARF guanine nucleotide exchange factor 2)
- NOMO1 (NODAL modulator 1)
- NAA40 (N-alpha-acetyltransferase 40, NatD catalytic subunit)
- PIK3R1 (phosphoinositide-3-kinase regulatory subunit 1)
- RB1CC1 (RB1 inducible coiled-coil 1)
- MRFAP1L1 (Morf4 family associated protein 1 like 1)
- PIP4P1 (phosphatidylinositol-4,5-bisphosphate 4-phosphatase 1)
- SAYSD1 (SAYSVFN motif domain containing 1)
- EXTL2 (exostosin like glycosyltransferase 2)
- CYYR1 (cysteine and tyrosine rich 1)
- PNMA6A (PNMA family member 6A)
- CD1D (CD1d molecule)
- RING1 (ring finger protein 1)
- PLPPR1 (phospholipid phosphatase related 1)
- INTS5 (integrator complex subunit 5)
- ALDH1L1 (aldehyde dehydrogenase 1 family member L1)

Gene list: GLS2
glutaminase 2 (liver, mitochondrial). The protein encoded by this gene is a mitochondrial phosphate-activated glutaminase that catalyzes the hydrolysis of glutamine to stoichiometric amounts of glutamate and ammonia. Originally thought to be liver-specific, this protein has been found in other tissues as well. Alternative splicing results in multiple transcript variants that encode different isoforms. [provided by RefSeq, Jul 2013] (NCBI Entrez Gene Database, 27165)
